BRD-K33287655
Homo sapiens, Harmonizome dataset LINCS L1000 CMAP Chemical Perturbation Consensus Signatures

Set type: small molecule perturbation
Association: gene-small molecule associations by differential expression of gene following small molecule perturbation
Measurement: gene expression by L1000 assay

Increased expression (224):
PEPD, KRT33A, MCAT, SPTB, RASGRP2, PPP4C, H2AC18, NDUFA9, CRIP2, G0S2, TRPM8, UPP1, SLC5A1, REG1A, DPEP2, XPNPEP3, ABHD17A, GUK1, SNCB, GCAT, SHH, REG1B, ZMAT5, TRMU, ASIP,
CEND1, RBFOX1, SH3TC1, LRRC49, FBXL15, BCL7C, H1-0, S1PR4, MAGEB2, CENPBD2P, DNMT3L, AKR7A3, EMC9, DNTT, RAB31, ICAM2, CCK, TWF2, SNN, ZNF785, ZNF593, H1-3, CAMK1, MATCAP2, LINC01587,
TYROBP, EIF4A1, H1-10, SDHAF1, ADGRB2, CD52, HEMK1, ZP2, UQCR10, PPY2P, PYCR3, ZNF771, MXRA7, FKBP14, NEUROG3, ROGDI, H2AC8, RHBDD3, PPP1R37, COQ8B, CDH10, RRP7A, AHDC1, ELP5, ATXN7L1,
OCEL1, ARHGDIG, MRPS11, NOL3, MAPK8IP2, TRABD, NECAB3, LYRM9, PSPN, THAP7, REG3A, FAABTP, MPG, CBY1, ARR3, GPD1, PPFIA3, MTTP, NFE2, H2AC14, CHMP1A, SCN2A, TLX3, TFAP2B, GAS2L1,
IL17RC, TXN2, HUS1, H1-1, PNLIPRP2, TIPRL, SULT4A1, VNN1, MVK, TSSC4, TMEM51, PLEKHO1, FAM162A, FGF14, TRMT2B, GPC3, SLC49A3, BCAP29, SNTG2, SIVA1, PHKG1, RASSF1, PAX3, CACNG1, H2AC13,
SLC15A1, EYA4, ACOT8, METTL22, MTMR12, NUBP2, ARHGAP4, SI, PSPH, CLDN18, SPHK1, SNAP29, SYNJ2BP, CPA2, NOVA2, REX1BD, CDHR2, BAIAP2, LYL1, TUBD1, NDUFB8, SPEG, VPS37B, NUP58, RHBDL1,
WDR25, FZR1, SNRPD3, TEX264, SLC25A11, PPP2R5B, UTP14A, UQCR11, KHK, ITPKA, ABHD8, GPS1, PDE11A, CDK5, SLC1A7, SMPD2, TBX1, CRY1, TEAD1, LGALS3, GRIN2C, LY6H, CMC2, RPL23AP7, MFSD11,
GNMT, CTSW, SLC16A3, MUC3A, SOSTDC1, ABHD10, NKX2-8, CDADC1, ADRA2B, GET3, DIO2, ABCB8, ABO, MSRB1, SGTA, XAB2, CRYBB2, PODXL2, ATP2B3, ERI3, PITX3, HAAO, MAPKAPK5-AS1, RHOB, ORC4,
IPPK, LIN7B, SULT1A1, BORCS6, ADM, CENPX, ANKRD2, ZNF669, RAD51B, ADAMTSL2, NCS1, NTAN1, ZNHIT1, PRR34, SIM2, PROX1, CDHR5, PLCH2, MAGT1, HYAL2, CUX2, SLC6A7, RAB40AL, TSPAN9

Decreased expression (271):
ARHGAP1, MBTPS1, ECPAS, PZP, PABPC1, TPR, BBS1, SETD1B, ZNF638, KDM3B, PCBP1, SMC3, ZNF274, KAT7, DPP3, YLPM1, TRIP12, HUWE1, VPS52, CYTIP, ADNP, FOCAD, HERC1, FLOT1, SEC14L1,
SRSF4, RSF1, SSRP1, BPTF, NCOA6, EXOC2, PITRM1, RREB1, SF3A1, BACE1, LARP1, ZBTB40, PPT2, DHX9, PLAA, WASHC5, PARP1, DTX4, ANKRD17, GPR107, XPC, DNAJC13, RPAP1, SLAMF1, SRPRA,
GLI3, CKAP5, GIGYF2, CMAHP, FAM20B, TGOLN2, MDC1, NOL9, PHLPP1, EP400, LTA, RPN2, SEPTIN11, KHDRBS1, MTHFD1, HSP90AB1, TCERG1, C2orf68, SON, HNRNPU, ZFYVE26, NKTR, PPFIA1, PABPC4, TJP2,
ZNF318, GPATCH8, SYNE3, PDGFRB, SLC39A8, SENP6, TMEM109, RPL4, TIMELESS, CTNNA1, FNBP4, PMPCA, NUP205, ASXL2, PTPRC, ZC3HAV1, POU2AF1, IQGAP1, CAMSAP1, VCP, HERC2, TSC1, NFKB1, FNDC3B, USO1,
PPWD1, MYCBP2, UBE2Q1, ATM, TASOR, BRD7, TRAF3, DOCK9, CYFIP1, ELMO1, ALDH18A1, NSD2, RASGRP3, ANKS1A, MYOF, QRICH1, HTATSF1, FCHSD2, SPG11, FBXO46, KIF2A, RBM23, PIAS3, POGK, EIF4B,
PNN, PURA, CDYL, CLIP1, PHKB, DDB1, CSDE1, POLA1, CUL4A, EMC2, PRKDC, EDRF1, MYO10, KIF13B, CCNI, CPSF6, ATF7IP, CREBBP, WNK1, MAN2B2, TENM4, SMC1A, MALT1, SLC9A8, PRRC2C,
KLHL3, SSH1, CHST4, ZMYM3, TUT4, ZC3H11A, ANKS1B, TNS3, PHC1, SCAF8, CHD7, MXRA5, DOCK2, CDK2, DAG1, RALBP1, TDRD12, DROSHA, MDN1, EIF4H, SF3B1, ZNF106, PLCB4, RPL5, AIM2,
TMEM258, LUC7L2, OLFML2B, TYW1, KPNB1, CDC50A, KDM6A, ANK1, DDX46, UBR4, GALNT10, KTN1, ABCF1, PHIP, ALX1, RPL7, TRIM44, PEX1, RIPOR2, TMEM43, CHD4, HCFC1, MCM3, TP53BP1, INPPL1,
XPO7, COPB2, BTF3, PABPC3, CXCL10, MSH6, GCN1, BLTP1, DHX16, WDR26, SF3B2, ETFA, UPF3A, SERPINB10, RPS8, ANP32B, KDM2A, SEC16A, NEK9, TXLNA, CARD8, PAX8, DCTN6, ALG8, KIFAP3,
DERL1, AMOTL2, LRRC8D, SRPK1, NF1, RPL3, PLAG1, ADAR, ADCY7, SERPINH1, ARHGEF6, UNC119B, FHOD3, ATP1A1, LRRK1, CPSF7, SMARCA4, EPOR, C14orf93, AUTS2, CCNG1, NBR1, TULP4, NEO1, WASF2,
HIPK1, DOCK10, CBX5, HOXB2, FOXO1, FRYL, RNF111, CDC16, STAT5A, NPEPPS, FAM193A, MED12, TAP2, HNRNPUL1, LAMC1, PIK3R4, GLDC, SMARCA2, EGFL6, TMCO6, UIMC1
